# Furosemide-375 mg/kg in CMC-Rat-Kidney-3d

Organism: Rattus norvegicus
Source: Enrichr library DrugMatrix
Set type: genes differentially expressed in rat or human cells and tissues after a compound
Resource: https://ntp.niehs.nih.gov/drugmatrix/

Up-regulated or higher (292):
Gchfr, Cebpd, Folr1, Bud31, Eif4a1, Esd, Cul3, Fastkd2, Wfdc2, Mrpl45, Rpl13a, Tns1, Rps15, Ndufb2, Cd74, Dusp11, Dyrk2, Cnppd1, Rab11fip5, Ndufa10l1, Eif2s1, Lamp1, Usp5, B3galnt1, Cdv3l1,
Atp6v0b, Psma6, Glycam1, Cops4, Itpa, Rhoc, Hypk, Pgcka1, Ubl3, Mcrip2, Psmb10, Tent4b, Hddc2, Tmem208, Fam98a, Ephx2, Hspbp1, Cog2, Med25, Aif1, Zfp36l1, Naxd, Slc22a18, Gstp1, Cct2,
Ptpn6, Tst, Cln6, Tmem147, Rps17, Acadl, Rbbp7, Ezr, Erap1, Tmem134, Adsl, Fahd2a, Rpl32, Vps51, Gadd45gip1, Sar1b, Usp3, Nedd8, Ctsl, Mgmt, Atp5mf, Jun, Cib1, Slc34a2, Atp1b1,
Rps8, Mrpl28, Akr7a3, Adora3, Zfp219, Cdhr5, Cox19, Flna, Timm13, C7h8orf82, Lrrc42, Clu, Hmga2, Mif, Slc17a5, Ppa1, Psmb4, Gstt3, Tacr1, Abcb6, Ddit4l, Rps3a, Dnajc15, Paxx, Txn1,
Rps10, Etfb, Ywhag, Memo1, Gpx2, Slc22a1, Chrac1, Nsun2, Tsen34, Tfam, Rps19, Adamts1, Hsd17b10, Atp5mc3, Nme2, Comtd1, Rps20, Rps5, Slc25a4, Prodh2, Psmc2, Echdc2, Prph, Psmd4, Diaph1,
Chmp5, Lgals1, Ccdc22, Rnpep, Thada, Kcna2, Mrpl16, Os9, Nptxr, L3hypdh, Pabir1, Stard10, Fbl, Mpp1, Prelid1, Cope, As3mt, Odc1, Gars1, Clta, Defb1, Habp4, Scn4a, Cisd3, Espn,
Amfr, Trappc6a, Dis3l, Fgf9, Psmb7, Trappc1, Tmem150a, Ankmy2, Atp5f1c, Rfc1, Thap3, Glyatl2, Hccs, RGD1561181, Sars1, Ntmt1, Selenow, St3gal6, Akr1a1, Actl6a, Mrps35, Sert1, Stx5, Tarbp2, Ftcd,
RGD1563521, Timm8a1, Eef1b2, Wdr83os, Tmem50a, Glod5, Timm10, Acaa2, Ndufa5, Psmc4, Ran, Ier2, Pdcd2, Arl6ip5, Rtcb, Selenoh, Sult1a1, Uqcrh, Abcc4, Tyrobp, Naxe, Pfdn1, Rab17, Churc1, Banf1,
Sdhb, Glul, Ppp1r1a, Jak3, Adnp, Pts, Wdr12, C1qa, Pacc1, Slc25a25, Slc22a12, Yars1, Fbxw5, Ankrd13c, Ndufs6, Psme1, Pecr, Mrps7, Atg101, Depp1, Osgin1, Nat8f3, Gbe1, Grhpr, Zfand6,
Nlgn2, Dapk1, Cxxc5, Pc, Emc2, Hnrnpm, Mmp14, Hrg, Lcn2, Rpl35a, Sf3b2, Mrps25, Mrps33, Mbd3, Med1, Nomo1, Src, Tgoln2, Elovl1, Smad5, Rgs2, Dram2, Mdh2, Fibp, Uqcc2,
Psma5, Hexa, Pmpca, Ren, Plbd2, Son, Ggh, Ibsp, Bnip3l, Fcgrt, Urod, Popdc2, Park7, Ltap1, Mmp2, Tmem256, Ndufa3, Laptm4b, Calml4, Atp5f1a, Btg2, Rarres2, Haao, Use1, Tubb4b,
Emc10, Kifap3, Gss, C5h1orf210, Fos, Ttc13, Oplah, Stmn1, Inhbe, Dnpep, Ap2m1, Tmed9, Tagln2, Lhpp, Vim, Trim35, Rnaset2

Down-regulated or lower (308):
Slc6a8, Msmo1, C10h5orf15, Fah, Rida, Eci3, Ivns1abp, Tsc22d3, Macrod1, Ndfip1, Apcs, Sub1, Ppfibp1, Wsb2, Sult1c2a, Ppp2ca, Anp32e, Col4a5, Acox1, Slc27a2, Dio1, Dpp7, Rps11, Hoga1, Tagln,
Hp1bp3, Hibadh, Mrfap1, Hfe, Atp5po, Nudt7, Commd8, Echs1, Selenof, Sdcbp, Copb2, Gamt, Cyp2e1, Hnrnpa1, Inmt, Ccn2, Fh, Sypl1, Nit1, Pdzk1ip1, Tmed2, Prkra, Copa, Atp6v1a, Cdo1,
Ephx1, Rheb, Crtap, Ndufb10, Srsf11, Hspa5, Hsd11b2, Slc7a7, Cd63, Dusp7, Glb1, Acy1, Hpn, Thnsl2, Psma1, Acta2, Eif3h, Gal, Fbxw11, Anp32a, Bri3, Tff3, Gclc, Dusp3, RT1-Da,
Atp6v1f, Igfbp3, Gfm1, Acsm2, Golga7, Ccni, Rack1, Hnmt, Snx6, Pcbp1, Dgkg, Slc22a2, Ndrg1, Vdac2, Cryab, Gnb1, Calb1, Map4k3, Cmbl, Anpep, Dek, Ak3, Herpud1, Sostdc1, Cd48,
Eef2, Pnrc2, Ppp1cc, Tsc22d1, Dhtkd1, Uso1, Atp1b3, Gclm, Btbd1, Galnt11, Pck1, Atp5f1d, Sccpdh, Cp, H1f0, Tpm4, Mcee, Fmc1, Lamp2, Coa5, Cycs, Msrb1, Fmo1, Atp6ap2, Acss2,
Canx, Nedd4, Spcs3, Kiaa1191, Fahd1, Ccdc47, Idh3g, Srsf5, Egf, Pgm2, Apoe, Hao2, Csrp1, Calm2, Snw1, Ces1c, Slc4a4, Slc38a2, Pnp, Zfp36l2, Selenop, Npm1, Mccc1, Mrpl53, Atp5mc2,
Cubn, Maf, Fbp1, Cltrn, Tmbim6, Slc37a4, Pgk1, Atp5mc1, Sft2d2, Dmgdh, Anxa5, Ybx1, Prps1, Upb1, Fmo3, Spag9, Timm23, Rhoa, Ca2, Gatm, Palm2akap2, Hprt1, Tspan12, Abhd14b, Agxt2,
Rpl12, Uqcrc2, Pgrmc1, Prdx1, Acsl3, Snx3, Nit2, Clcnka, Gpx3, Slc25a3, Retsat, Fxyd2, Serp1, Hadhb, Scoc, Pyroxd2, Epcam, Krt7, Enpep, Mtch2, Thap4, Hnrnpf, Rpl6, Cstb, Cdc42,
Adi1, Btf3, Pccb, Iah1, Pdia3, Vps29, Ahcy, Rnf5, Auh, Gc, Rab29, Nlrp6, Comt, Rps6, Akr1b1, Fads1, Furin, Spp2, Cisd1, RGD1565889, Bckdk, Mtarc2, Gdi2, Pttg1ip, Slco1a1,
G6pc1, Wbp2, Ldhb, Myh9, Ddc, Cpsf3, Ccng1, Rpl10a, Dpys, Cxcl12, Aldh6a1, Pxmp4, Plekhb2, Kdelr1, P4hb, Scp2, Slc3a1, Gsta3, Clp1, Hnrnpk, Rpl10, Marchf6, Higd2a, Igfbp5, Cyb5a,
Selenbp1, Fbln5, Zfp354a, Rab5if, Sdhd, Mal2, Psma2, Rraga, Tnni3, Hspe1, Pole4, Gpm6a, Vrk3, Atp5pb, Lyz2, Nudt4, Rb1, Cth, Arf4, Cbs, Ctbp1, Tceal9, Slc25a10, Chpt1, Lrp2,
Cyp4a8, Cox5a, Bkgd, Cltc, Cs, Suclg1, Hadh, Bckdhb, Trir, Rab11b, Cpq, LOC103690178, Aspa, Tram1, Septin4, Col4a1, Pcca, Dstn, Bltp1, Degs1, Tfrc, Cbr4, Hipk1, Hsbp1, Dars1,
Vkorc1, Nnt, Acadm, Ppp2r1b, Cpeb4, Slc3a2, Mpc1, Chd1l
